# BRD-K16570418

Organism: Homo sapiens
Source: Harmonizome dataset LINCS L1000 CMAP Chemical Perturbation Consensus Signatures
Set type: small molecule perturbation
Association: gene-small molecule associations by differential expression of gene following small molecule perturbation
Measurement: gene expression by L1000 assay

Increased expression (325):
ANKRD49, LPAR2, UBE3C, RELB, DIO3, EI24, LGALS8, PANX1, BIRC3, UBA52, ANO10, MAP2K5, IGHMBP2, SLC11A2, SERHL2, CARS2, CCDC93, SV2B, RALGAPB, ZFP2, MRE11, DGKE, PAXIP1, PPP4R2, ZNF253,
AKAP8, RPL12, RPS25, UQCRH, HDC, RPL22, TRIM48, RPA4, ZNF202, PAX8, DGKB, APLP2, OR12D2, NDUFB2, CNTNAP2, CDKL5, TRIM36, NQO2, MEGF6, COX8A, HTR1E, NFKB1, PVT1, BLVRB, S100A14,
MED17, SLC49A3, SEC61A2, ZNF571, SLC26A4, PDS5B, CHIT1, MST1R, UNC5B, ACP6, RPL6, ACOX3, DNM1, HOXC11, LIN7A, CSF3R, TRAF2, DPAGT1, PDE1B, TNFAIP3, ZNF468, DCAF17, SMG8, MCM6, PJA1,
ANO3, BTBD8, MINDY1, PITPNB, RHEBP1, TSPAN15, CCR8, KITLG, FAAH, H2BC3, TSR2, ANKRD40, TAS2R16, TNFSF9, TDRD1, GRWD1, AOC4P, IL1RAPL1, IL6, HK3, SCTR, SCRN1, THAP3, CTAGE1, FBRS,
ZNF14, GRM5, PNPLA4, TBXT, CD40LG, CEACAM8, UCN, KCNAB1, CLK4, GSTM4, ATP5MG, KCNA4, POU2F3, FA2H, PTGES, RABEPK, PHOX2A, HEXA-AS1, NFRKB, INVS, OR2B6, FASLG, NAT1, ZNF639, ALK,
ZNF43, IFIT2, ZNF783, CXCL2, MYT1L, RPL15, DLG3, EML3, SEC14L5, NIT2, TNFAIP2, TMEM161A, LRP2, OLR1, MPO, SIGLEC6, ZNF675, TCL1B, MPP3, PIN4, HHAT, ZNF84, ZNF480, AZU1, CD6,
MS4A2, ZNF345, ITK, ENTR1, HILPDA, TRPC1, ANXA9, PTGS2, LTF, LPAR4, VILL, CXCR1, TCTN1, TCFL5, KRT32, SETMAR, BIRC2, XBP1, OMG, ZNF767P, DIO2, RAD52, HUNK, MAGI2, DCLK1,
SNTA1, LOC100130331, MANBA, CD5, NR1H3, IFNA16, METTL18, VAMP4, RCL1, GPATCH2, BDKRB1, VPS37C, ABI3BP, IFNA10, GLB1L2, SEMA7A, DPP4, HLA-F-AS1, KLF8, ACADL, POLR2G, UQCR10, PDZK1IP1, PIWIL1, TPSAB1,
PLAUR, FLNC, KRT37, TIMM22, SIRPB1, EXPH5, TRAF1, CAMP, PHB1, QTGAL, CEP295, AIPL1, RNF185, SLC4A2, MS4A3, GOSR2, MTNR1A, KRTAP4-7, TAS2R3, CC2D2B, TSKU, TMEM209, ZNF257, TRAK2, MC5R,
AAK1, CER1, ZNF107, ALG8, AK5, ALG6, ARCN1, NEURL1, OR2B2, ZNF552, ZNF235, OGN, YAP1, EPS15L1, ZNF862, ZNF484, PTPRT, RHBDD3, H2BC14, SNRPD3, SPIN2A, PRG2, ZNF180, GSTCD, TTC12,
IGBP1, PDZRN4, TTC4, EGOT, PSMD14, LYPD3, CPLANE1, ROS1, ZNF112, TGS1, STX17, H2AJ, OR52A1, ZNF117, TRAF3IP3, H2AC14, CCRL2, PRKAA2, ZNF254, NUP210, PSMA4, TP53BP2, KRT34, HNF4G, MTRF1,
GHRH, RABIF, BPI, GAD1, DLX2, ANOS1, SLC35F2, SFI1, NEU2, RPL13A, RARS2, PIK3C2B, TMEM268, ACO1, RAB40A, ZNF350, RAD51C, PSMB7, ZNF510, SOD2, RPAP2, SIK3, SLITRK2, INTS8, BMP7,
RBM41, TMEM127, ACAD8, PPP3CA, NFKB2, STK32B, COX7B, TPT1, ZNF506, CCR4, GNA14, ECHDC1, ZXDB, PSG2, RGS9, GSTM1, FBXO41, LHCGR, MNX1, CCL15, KLHL26, KERA, THTPA, BICDL1, PLAAT4

Decreased expression (197):
ROPN1B, TRIB2, ZFHX3, PTGER4, RHO, SCAF11, USP14, PLIN4, CSNK2B, LALBA, SOX10, NUP107, JUN, LPP, IGFBP5, NOTCH4, RBM8A, CTSF, MFGE8, PIK3C2A, HPS5, SPSB1, NRTN, RHOB, SLC26A2,
CAAP1, STEAP1B, FABP1, PACS1, EIF2B2, LMNA, MOGS, FAIM, HIPK1, ASIC4, XPNPEP2, HELZ, DST, SREBF1, ABCA8, BCKDHA, DUSP26, DPYSL2, HEPH, ADGRL2, GARRE1, TSC22D2, MCCC1, ABHD6, SFRP1,
CYP3A5, SRSF4, PPP1CB, HYAL1, AGGF1, CHD9, EPS15, CAND1, MAGEH1, PCDH17, MUC2, INPP1, SPARC, IGF2BP2, FAM131A, PANK3, CAT, TAF2, KLF4, SNAP23, MGP, SH3BP5, EIF4G1, RAP1B, CTSZ,
PCMTD2, PHKG1, NSG1, GIMAP6, SMARCC2, YES1, TBXAS1, APPBP2, EVI5, TBC1D4, MRPS18B, MOCS1, CD14, FADS1, SRPX, ZKSCAN1, ISG20L2, CD2AP, SEZ6L2, FASTKD4, SKIC3, STAT3, PCCA, TMEM106B, PLAT,
ACTA2, CELP, USP13, IVD, ACAP2, MMUT, SCARB1, PLG, IL16, GTF3C5, ETV5, RNF5, DNASE1L3, JMJD4, GBF1, CCND3, SRBD1, PRPSAP2, MYCBP2, MPST, SOX18, PTH1R, DCTN2, ETV1, NRCAM,
SLC5A2, DHDDS, EXTL1, CDC42BPB, PPIL6, LRP6, DPYD, PCDHB6, GAPDHS, PRKD1, CTDSP2, GRIK2, SERPINA5, ACSL4, LYRM1, DENND5B, RMDN3, TOB2, EPS8, VPS52, UGT2B17, NAPA, GAREM1, LDAH, ICMT,
ZDHHC14, MTSS1, MYH11, COLEC11, ZBTB16, HEG1, PDE9A, DXO, ALDOB, RAB21, RNF31, AKT3, CDH2, GOLM1, PCDHA3, DYRK2, GABRP, CFAP298, PYGL, RAD9A, TMT1A, GFPT1, CR1, LRPPRC, TMEM176B,
GFOD2, UGT2B4, TLE4, CSDE1, BBX, RNF8, RAP1GAP, USP2, TNRC6B, PREP, BCAR3, FABP6, SMCP, ZSCAN18, SLC22A8, TTC19, AKIRIN1, TACC1, HLA-E, IGFBP2, PRUNE2, SEC23A
